# CPC006 SW948 6H-tpca-1-10.0

Organism: Homo sapiens
Source: Enrichr library LINCS L1000 Chem Pert
Set type: genes differentially expressed after treatment with a drug or compound
Resource: https://clue.io/

Up-regulated or higher (82):
ADCY2, ADGRG1, ADH5, AKIRIN2-AS1, AKR1A1, ANAPC5, ANGEL2, ARHGAP19, ARHGAP22, ASRGL1, ATP6V0A1, ATP6V0E1, BAZ2A, C5, CBLL1, CCND2, CEBPB, CHMP4A, COCH, CTSS, CTSZ, DECR2, DEFB1, DIMT1, DLD,
DOCK6, DUSP6, EI24, ETAA1, ETV2, GREM1, HACL2, HAX1, HBB, HEY1, IGFALS, ISG20L2, ITIH3, ITPK1, JMJD7, JUN, KCNJ12, KCNK5, KDM4B, KIF15, KLK13, LETM1, LGI1, LILRA5, MAP7,
MOCS2, MOG, MPP3, MSX1, MVB12B, NPAS1, NRXN2, NTRK2, OR10J1, OR1D2, ORC1, P2RY13, P2RY2, PATJ, PDLIM4, PEBP1, PLCE1, PNP, POU3F2, PPFIBP2, PPIA, PRKAG2, PTMA, SNCA, SPICE1,
SYNRG, TALDO1, TGFB3, TM4SF1, TRIM13, ZNF783, ZNHIT2

Down-regulated or lower (80):
ABCF3, ABHD2, ACTB, ACTC1, ADM, ALDH18A1, ALDH3A2, ALDH4A1, AMDHD2, ANXA11, AOX1, AP3S2, AQP1, ARID5B, ARRB2, ATG4B, ATP2A3, BAIAP3, BDH2, BICD2, BLK, BMP1, C6orf62, CACNA1I, CADM4,
CAST, CCDC33, CCDC40, CCL5, CCND3, CERS4, CETN3, CHMP6, COL8A1, CORIN, CRK, CYP51A1, DAG1, DCP1A, DICER1, DNAI2, DNAJC1, DNASE1L1, DPY19L2P2, DSG2, DTNB, EEA1, EHD1, EHMT1, ELAC2,
EMC7, EML3, ENAH, EPHX2, EXTL1, FMO2, GTSE1, HFE, HHEX, HLA-DRA, HLF, HLTF, HSPH1, IER3, IGHM, IQGAP1, MELK, MISP, MTFR1, NALF2, PAK6, PHKB, POP4, RPL39L, RXYLT1,
SKIC2, SOX11, TIMM17B, XBP1, ZNF586
